BF-34-DG44_0.1uM
Homo sapiens, Harmonizome dataset NIBR DRUG-seq U2OS MoA Box Gene Expression Profiles

Dose=0.1uM, CID 6509858 (Novartis, 6509858)

Link: https://pubchem.ncbi.nlm.nih.gov/compound/6509858
Set type: drug perturbation
Association: gene-drug perturbation associations by differential expression of gene following drug perturbation
Measurement: gene expression by RNA-seq

Increased expression (1):
THOC6
